LJP006 BT20 3H-geldanamycin-0.12
Homo sapiens, Enrichr library LINCS L1000 Chem Pert

Set type: genes differentially expressed after treatment with a drug or compound
Resource: https://clue.io/

Up-regulated or higher (13):
XBP1, TUBB2A, MANF, HSPA6, HYOU1, HSP90AB1, HSPH1, BAG3, HSPA5, CANX, COL15A1, DNAJB1, HSPA1A

Down-regulated or lower (10):
TPD52L1, NMU, CCL4, ANXA1, LAMP3, FAS, CDC20, AMFR, EDNRB, CAV2
